Set: COMMD7
Species: Homo sapiens
Database: Harmonizome dataset CM4AI KOLF21J CRISPRi Gene Perturbation Atlas
Description: COMM domain containing 7.  (NCBI Entrez Gene Database, 149951)
Set type: gene perturbation
Association: gene-gene perturbation associations by differential expression of gene A following perturbation of gene B
Measurement: gene expression by RNA-seq

Increased expression (259):
WBP2NL, RNFT1, FOXL2, ABTB1, GLYCTK, TMEM184A, GABRA1, LRRC17, ZNF563, TSPAN7, STAR, ANKRD61, C5orf58, CHRNG, CFAP70, DNAAF19, GJA5, DCAF4L1, RILP, PADI3, RGS11, CACNA1G, SMIM10, ZNF750, TRPV2,
DOC2B, IKZF3, PLAC8L1, SERTM1, CD247, SCUBE3, DEMA1, C8orf74, ALMS1, DOC2A, FGGY, TRIM17, SERPINA11, UNC13B, OSGIN1, OR2B6, NOTO, KREMEN2, C3orf22, MBLAC1, MIIP, DPPA3, PTGER4, SPNS2, FGL2,
PRSS36, PLK5, FABP12, SLC5A4, ASMT, KCNJ4, MID2, EPHX4, TYRP1, GFAP, XCL1, C19orf38, FAM86B1, CIITA, GYPE, GPR22, AADACL3, SLC39A4, TOMM20L, TRAT1, OR2AG1, CCNB3, ZNF814, SLC5A11, MRPL53,
SGPP2, PDZD9, PROB1, SKOR1, PGAP3, ENPP3, SPRR2F, ACSL6, NHLH1, DOK7, IMPG2, NGEF, ABCA9, NDP, CDC42BPG, HNF1A, LTF, DUSP9, ACTA2, FKBP6, SPMIP8, RPSA2, H3-7, TERB1, CALHM5,
FHIP2B, NTAQ1, MISP3, ARC, OTOF, FAM13C, NPIPB8, NPIPB7, GPR87, CFAP99, WSCD2, PCDHA8, CAPN11, PTEN, IRF1, LAPTM5, STKLD1, CD5, P3H3, RBM11, CCDC17, CCDC13, LGALS7B, PNPLA1, NCLN,
STARD6, MPPED1, C6orf118, RUNX3, RNF113B, MIA, IL5, LDHAL6A, GOLGA6L4, PDE6A, SHE, PTGDS, GLOD5, DUOX1, RTBDN, TIGD6, CAMK2A, INHA, SPINK9, TREH, MRAP, ALDH3B1, SNX31, CAGE1, ANKRD65,
GCOM1, KANK4, ATXN10, SMYD1, TTBK1, PCDHGB7, ZNF132, RSAD2, SMKR1, B2M, CST1, CYP2C18, CTAGE9, DRD4, LMOD2, P2RY13, ITGA6, HMGB4, ORM2, C1orf105, SERPINB8, ARHGAP40, ASTN2, CLEC18B, TTC29,
ADRA2A, CCDC177, ZNF114, TMPPE, RNF207, BCO1, OR2F1, PPP1R14A, ANKS4B, LRRK2, ZEB1, CTXN2, FGR, AMN, NT5DC4, ACSBG2, PLD6, ITGAL, LRRIQ4, ACRBP, SCIN, DHRS2, TPH1, NRSN1, NPR3,
ANXA2R, FXYD3, FXYD2, KRTAP13-4, DEF6, NKD2, PSD4, IDUA, BRICD5, MYO16, REM2, HMX2, TCEAL1, SPTB, NPDC1, SLC10A3, TSPEAR, NPB, TDRP, ASAH2B, PPP1R3C, C5AR1, DAND5, GREM2, TGM1,
FRMPD2, GABRG1, GH1, TMEM45B, ANKRD2, SULT1C2, ANXA1, AK8, XPO4, OTX1, RANBP17, NLRP6, IL17B, CACNA2D4, ANXA8, NKPD1, PARD3B, TDP2, TCAIM, WASF2, SLIT2, RAB34, EPHB2, SH3BGRL2, CENPL,
ABLIM1, ZNF28, ELOVL5, COL9A3, CALU, SETD9, CTBS, FTO, HNF4G

Decreased expression (101):
PHOSPHO2 ZNF845 HEXIM2 DEPDC7 TPX2 ZNF318 IFT46 CRYGD GSTM3 TPM4 C1orf226 RDH12 F12 GABBR2 PKP3 ELMO3 SIRT2 RSPO2 LGR6 LYNX1 FOXJ1 SERPINF2 FAM194C ZNF611 ELAPOR1
ARRDC4 HAUS8 RPAP3 C14orf132 OAF GMPR SPAG4 ARMC3 ARVCF MICOS10 CENPVL3 RAMACL LINC02762 PRRT1 ARHGEF39 POLA2 GGCX TMEM145 KLF15 RPS15 INO80E KCNG1 HAP1 PIK3AP1 TMSB15C
TSPAN16 C5orf22 TLL1 OXSM EME2 TADA2B TUBB ESRP1 BIN1 DVL2 CLDND2 MYLK4 SDCCAG8 SCN1B VWF ARL3 CCDC73 AKR1B1 SOD3 ZFP69B TSPAN10 PSTPIP1 KCNH6 NUP133 COL12A1
B4GALNT3 PPP5C MAF1 TPH2 MLF2 HHIPL1 TBCA RPRM ATXN1L ZGPAT ADGRA3 CDK12 TK1 CREBRF DYNLL2 TNXB LIPE CFAP418 SOX4 MED14 ACBD5 VRK3 KPNA6 HOOK1 ADGRV1
ATP1A2
